# CPC006 SW620 6H-zm 336372-102.71

Organism: Homo sapiens
Source: Enrichr library LINCS L1000 Chem Pert
Set type: genes differentially expressed after treatment with a drug or compound
Resource: https://clue.io/

Up-regulated or higher (61):
- ADH5 (alcohol dehydrogenase 5 (class III), chi polypeptide)
- KLHL27 (kelch like family member 27)
- IPPK (inositol-pentakisphosphate 2-kinase)
- ACAA2 (acetyl-CoA acyltransferase 2)
- COPS7B (COP9 signalosome subunit 7B)
- INF2 (inverted formin 2)
- KIAA0753 (KIAA0753)
- CHML (CHM like Rab escort protein)
- ANK1 (ankyrin 1)
- SYNE2 (spectrin repeat containing nuclear envelope protein 2)
- ASCL3 (achaete-scute family bHLH transcription factor 3)
- ABCB6 (ATP binding cassette subfamily B member 6 (LAN blood group))
- MACIR (macrophage immunometabolism regulator)
- CDH3 (cadherin 3)
- ITGA4 (integrin subunit alpha 4)
- ASRGL1 (asparaginase and isoaspartyl peptidase 1)
- CYP2E1 (cytochrome P450 family 2 subfamily E member 1)
- IGHMBP2 (immunoglobulin mu DNA binding protein 2)
- AGER (advanced glycosylation end-product specific receptor)
- COPS8 (COP9 signalosome subunit 8)
- ULK2 (unc-51 like autophagy activating kinase 2)
- PRR14 (proline rich 14)
- DYNC1LI2 (dynein cytoplasmic 1 light intermediate chain 2)
- MFNG (MFNG O-fucosylpeptide 3-beta-N-acetylglucosaminyltransferase)
- CCKBR (cholecystokinin B receptor)
- CCND2 (cyclin D2)
- COQ8A (coenzyme Q8A)
- ESM1 (endothelial cell specific molecule 1)
- XK (X-linked Kx blood group antigen, Kell and VPS13A binding protein)
- EBP (EBP cholestenol delta-isomerase)
- JUN (Jun proto-oncogene, AP-1 transcription factor subunit)
- EIF1AX (eukaryotic translation initiation factor 1A X-linked)
- TAX1BP1 (Tax1 binding protein 1)
- CALHM2 (calcium homeostasis modulator family member 2)
- CBLL1 (Cbl proto-oncogene like 1)
- PPFIBP2 (PPFIB scaffold protein 2)
- ACTG1 (actin gamma 1)
- H2BC4 (H2B clustered histone 4)
- EXT1 (exostosin glycosyltransferase 1)
- CDV3 (CDV3 homolog)
- TNFAIP8 (TNF alpha induced protein 8)
- ATXN2L (ataxin 2 like)
- CAPN9 (calpain 9)
- ATP6V0A1 (ATPase H+ transporting V0 subunit a1)
- HNRNPA3 (heterogeneous nuclear ribonucleoprotein A3)
- FASTKD5 (FASTK mitochondrial RNA regulator 5)
- CARTPT (CART prepropeptide)
- P4HA2 (prolyl 4-hydroxylase subunit alpha 2)
- CCNC (cyclin C)
- EI24 (EI24 autophagy associated transmembrane protein)
- PPIA (peptidylprolyl isomerase A)
- ARG1 (arginase 1)
- GDI2 (GDP dissociation inhibitor 2)
- EPS15 (epidermal growth factor receptor pathway substrate 15)
- GAR1 (GAR1 ribonucleoprotein)
- MAGOHB (mago homolog B, exon junction complex subunit)
- ODR4 (odr-4 GPCR localization factor homolog)
- ABR (ABR activator of RhoGEF and GTPase)
- SLC27A3 (solute carrier family 27 member 3)
- KAZN (kazrin, periplakin interacting protein)
- PLPBP (pyridoxal phosphate binding protein)

Down-regulated or lower (69):
ATP9B, G3BP1, SESN1, DLGAP1, C3, RNMT, ESR1, AURKA, HFE, BSPRY, ARL4D, DR1, STK25, AMT, AADAC, CEP135, AIMP2, RIDA, EML3, BRF1, RFC2, EGR1, SMYD3, SH3BP5, GCNT3,
CENPC, KIF5C, EIF4E, KLHL21, CARMIL1, IGHM, RXYLT1, DTNB, BAHCC1, DHRS9, CLDN7, KIF14, HSPH1, CYLD, PRDX6, GOLGB1, ABHD2, ABCF1, MELK, SPTAN1, AMDHD2, EED, BTC, AMZ2, PTGDR2,
ZNF586, JPT2, HLA-C, FHL2, COG7, QTGAL, ADAMTS8, KXD1, FNBP1, AJAP1, FAM13A, ATP8B4, ANKRD46, CAV1, DMD, ANGPTL2, CEP85, GSK3A, FUCA1
